CRCGN017_MCF10A.WT.HP_24H:F14
Homo sapiens, Harmonizome dataset Carcinogenome Chemical Perturbation Carcinogenicity Signatures

l-ascorbic acid 33.66 um perturbation at 24 h in MCF10A.WT.HP (Carcinogenome)

Set type: small molecule perturbation
Association: gene-small molecule perturbation associations by differential expression of gene following small molecule perturbation
Measurement: gene expression by L1000 assay

Increased expression (19):
ZW10, ABHD4, PTGS2, PPARG, ADGRE5, TBX2, NOSIP, HBB, CNRIP1, SKIC8, WIF1, RAB31, FIS1, CEP76, RBM7, CBR1, GNA15, PDIA5, HBA1

Decreased expression (31):
CDPF1, SLC35F2, ITGAE, ACOT9, CHMP4B, KRT14, MRPS2, PFN1, P2RX5, PAEP, HS2ST1, ANXA2, NCBP3, PPP1R26, WASHC4, REEP5, ORAI2, PIERCE1, CDHR2, P2RX1, SLC10A2, MT2A, PLEKHS1, GPR17, TMEM268,
TIMCC, KRT86, ARHGAP9, PHYHIP, EIF2AK3, FBXL2
